BRD-K37687095_AZD-8330_HCC515_24_h_1.11_um
Homo sapiens, Harmonizome dataset LINCS L1000 CMAP Signatures of Differentially Expressed Genes for Small Molecules

Set type: small molecule perturbation
Association: gene-small molecule associations by differential expression of gene following small molecule perturbation
Measurement: gene expression by L1000 assay

Increased expression (150):
- 1060P11.3
- ABAT (4-aminobutyrate aminotransferase)
- ACKR3 (atypical chemokine receptor 3)
- ADM (adrenomedullin)
- ADRB2 (adrenoceptor beta 2)
- AKR1C1 (aldo-keto reductase family 1 member C1)
- AKR1C2 (aldo-keto reductase family 1 member C2)
- ALDOC (aldolase, fructose-bisphosphate C)
- AMACR (alpha-methylacyl-CoA racemase)
- ANXA4 (annexin A4)
- AQP1 (aquaporin 1 (Colton blood group))
- ARMCX3 (armadillo repeat containing X-linked 3)
- ATP2B4 (ATPase plasma membrane Ca2+ transporting 4)
- AUH (AU RNA binding methylglutaconyl-CoA hydratase)
- CAMK2N1 (calcium/calmodulin dependent protein kinase II inhibitor 1)
- CAPN1 (calpain 1)
- CARMIL1 (capping protein regulator and myosin 1 linker 1)
- CAT (catalase)
- CCNG2 (cyclin G2)
- CD163 (CD163 molecule)
- CD24 (CD24 molecule)
- CDH1 (cadherin 1)
- CDH3 (cadherin 3)
- CEBPD (CCAAT enhancer binding protein delta)
- CFB (complement factor B)
- COL11A1 (collagen type XI alpha 1 chain)
- CPB1 (carboxypeptidase B1)
- CRIP1 (cysteine rich protein 1)
- CRYAB (crystallin alpha B)
- DAB2 (DAB adaptor protein 2)
- DDX17 (DEAD-box helicase 17)
- DEFB1 (defensin beta 1)
- DNAJB9 (DnaJ heat shock protein family (Hsp40) member B9)
- DSP (desmoplakin)
- EFNA1 (ephrin A1)
- EPHX1 (epoxide hydrolase 1)
- F13A1 (coagulation factor XIII A chain)
- FARP1 (FERM, ARH/RhoGEF and pleckstrin domain protein 1)
- FDFT1 (farnesyl-diphosphate farnesyltransferase 1)
- FGB (fibrinogen beta chain)
- FHL1 (four and a half LIM domains 1)
- FN1 (fibronectin 1)
- FOXO1 (forkhead box O1)
- FTH1 (ferritin heavy chain 1)
- FXYD2 (FXYD domain containing ion transport regulator 2)
- GABARAPL1 (GABA type A receptor associated protein like 1)
- GLS (glutaminase)
- GLUL (glutamate-ammonia ligase)
- GPNMB (glycoprotein nmb)
- GSN (gelsolin)
- H1-2 (H1.2 linker histone, cluster member)
- H2AC6 (H2A clustered histone 6)
- H2BC5 (H2B clustered histone 5)
- HERPUD1 (homocysteine inducible ER protein with ubiquitin like domain 1)
- HMGCS1 (3-hydroxy-3-methylglutaryl-CoA synthase 1)
- HMOX1 (heme oxygenase 1)
- HSPB1 (heat shock protein family B (small) member 1)
- IDH1 (isocitrate dehydrogenase (NADP(+)) 1)
- IFIT1 (interferon induced protein with tetratricopeptide repeats 1)
- IGFBP7 (insulin like growth factor binding protein 7)
- IRF7 (interferon regulatory factor 7)
- ISG15 (ISG15 ubiquitin like modifier)
- ITGAV (integrin subunit alpha V)
- JUP (junction plakoglobin)
- KCNJ16 (potassium inwardly rectifying channel subfamily J member 16)
- KLHL24 (kelch like family member 24)
- KRT5 (keratin 5)
- KRT6A (keratin 6A)
- LCN2 (lipocalin 2)
- MAN1A1 (mannosidase alpha class 1A member 1)
- MAOA (monoamine oxidase A)
- MFAP5 (microfibril associated protein 5)
- MSMO1 (methylsterol monooxygenase 1)
- MTSS1 (MTSS I-BAR domain containing 1)
- MUC1 (mucin 1, cell surface associated)
- MVP (major vault protein)
- MXRA5 (matrix remodeling associated 5)
- MXRA7 (matrix remodeling associated 7)
- MYL9 (myosin light chain 9)
- N4BP2L2 (NEDD4 binding protein 2 like 2)
- NCK1 (NCK adaptor protein 1)
- NDRG1 (N-myc downstream regulated 1)
- NEAT1 (nuclear paraspeckle assembly transcript 1)
- NEBL (nebulette)
- NFE2L1 (NFE2 like bZIP transcription factor 1)
- NFIL3 (nuclear factor, interleukin 3 regulated)
- NOTCH1 (notch receptor 1)
- NUPR1 (nuclear protein 1, transcriptional regulator)
- OPTN (optineurin)
- PBXIP1 (PBX homeobox interacting protein 1)
- PDZK1IP1 (PDZK1 interacting protein 1)
- PENK (proenkephalin)
- PERP (p53 apoptosis effector related to PMP22)
- PI3 (peptidase inhibitor 3)
- PIK3IP1 (phosphoinositide-3-kinase interacting protein 1)
- PIK3R3 (phosphoinositide-3-kinase regulatory subunit 3)
- PLIN2 (perilipin 2)
- PPL (periplakin)
- PROM1 (prominin 1)
- PRSS23 (serine protease 23)
- PRUNE2 (prune homolog 2 with BCH domain)
- PXDN (peroxidasin)
- QPRT (quinolinate phosphoribosyltransferase)
- RAB9A (RAB9A, member RAS oncogene family)
- RETREG1 (reticulophagy regulator 1)
- RHOB (ras homolog family member B)
- S100A10 (S100 calcium binding protein A10)
- S100A7 (S100 calcium binding protein A7)
- S100A8 (S100 calcium binding protein A8)
- S100A9 (S100 calcium binding protein A9)
- SAT1 (spermidine/spermine N1-acetyltransferase 1)
- SC5D (sterol-C5-desaturase)
- SCD (stearoyl-CoA desaturase)
- SCNN1A (sodium channel epithelial 1 subunit alpha)
- SCPEP1 (serine carboxypeptidase 1)
- SELENOP (selenoprotein P)
- SEMA6A (semaphorin 6A)
- SERINC5 (serine incorporator 5)
- SERPINA3 (serpin family A member 3)
- SERPINF1 (serpin family F member 1)
- SIDT2 (SID1 transmembrane family member 2)
- SLC1A1 (solute carrier family 1 member 1)
- SLC7A7 (solute carrier family 7 member 7)
- SLPI (secretory leukocyte peptidase inhibitor)
- SPINT1 (serine peptidase inhibitor, Kunitz type 1)
- SPON2 (spondin 2)
- ST6GAL1 (ST6 beta-galactoside alpha-2,6-sialyltransferase 1)
- SYT1 (synaptotagmin 1)
- TAGLN (transgelin)
- TCTA (T cell leukemia translocation altered)
- TM7SF2 (transmembrane 7 superfamily member 2)
- TMEM135 (transmembrane protein 135)
- TMT1A (thiol methyltransferase 1A)
- TNFSF10 (TNF superfamily member 10)
- TNS1 (tensin 1)
- TPP1 (tripeptidyl peptidase 1)
- TPST2 (tyrosylprotein sulfotransferase 2)
- TRIM29 (tripartite motif containing 29)
- TRPM4 (transient receptor potential cation channel subfamily M member 4)
- TSC22D3 (TSC22 domain family member 3)
- TSPAN1 (tetraspanin 1)
- TSPAN12 (tetraspanin 12)
- TSPAN13 (tetraspanin 13)
- TTC39A (tetratricopeptide repeat domain 39A)
- UCP2 (uncoupling protein 2)
- VAMP1 (vesicle associated membrane protein 1)
- VAT1 (vesicle amine transport 1)
- VDAC1 (voltage dependent anion channel 1)
- VTCN1 (V-set domain containing T cell activation inhibitor 1)
- YPEL5 (yippee like 5)

Decreased expression (141):
ANP32E APOBEC3B ASF1B ASPM ATAD2 AURKA AURKB AZGP1 BAZ1A BIRC5 BRCA1 BUB1 BUB1B CCL2 CCNA2 CCND1 CDC20 CDC6 CDC7 CDCA4 CDK1 CENPA CENPE CENPU CEP55
CSRP1 CXCL13 DBF4 DLGAP5 DNAJC9 DNMT1 DTL DUSP4 DUSP6 ECT2 EIF5 ETV1 EXO1 EXOSC2 EZH2 FANCG FBL FEN1 FJX1 FOSL1 FOXM1 GINS1 GINS2 GNG11 GTSE1
H2AX H2AZ1 H4C3 HELLS HJURP HMGA1 HMGB2 HNRNPAB IER3 IFRD2 KIF11 KIF14 KIF18B KIF4A LMNB1 LMNB2 LPAR1 MAD2L1 MAMLD1 MCM10 MCM2 MCM3 MCM4 MCM5 MCM6
MCM7 MELK MRTO4 MTHFD1 MTHFD2 MYBL1 MYBL2 MYC NCAPG NCAPG2 NDC80 NEIL3 NETO2 NFIB NOLC1 NOP16 NRGN PBK PCLAF PCNA PHC2 PHLDA2 PLAT PLK4 POLE2
POLE3 PPP2R5E PRC1 PRIM1 PRKAR2B PRKDC PRPF4 PSRC1 RACGAP1 RANBP1 RFC2 RFC3 RFC4 RFC5 RRM2 RTN1 SERPINE2 SIVA1 SPRY2 SPRY4 SRPK1 SRSF7 STX1A SUV39H1 TACC3
TIMELESS TK1 TMEM158 TMPO TNC TOP2A TPX2 TRIP13 TTK TYMS UBE2S UCHL5 USP1 WARS1 YKT6 ZWINT
